candesartan rattus norvegicus gpl341 gse4206 chdir
Rattus norvegicus, Enrichr library Drug Perturbations from GEO 2014

Study: GSE4206
Set type: genes differentially expressed after treatment with a drug or compound
Resource: http://www.ncbi.nlm.nih.gov/geo/

Up-regulated or higher (54):
- Actb (actin, beta)
- Apoe (apolipoprotein E)
- Aqp4 (aquaporin 4)
- Atp1a3 (ATPase Na+/K+ transporting subunit alpha 3)
- Bcat1 (branched chain amino acid transaminase 1)
- Bhlhe41 (basic helix-loop-helix family, member e41)
- Caly (calcyon neuron-specific vesicular protein)
- Cfl1 (cofilin 1)
- CRA
- Cx3cl1 (C-X3-C motif chemokine ligand 1)
- Egr1 (early growth response 1)
- Eid1 (EP300 interacting inhibitor of differentiation 1)
- Eif1 (eukaryotic translation initiation factor 1)
- Faim2 (Fas apoptotic inhibitory molecule 2)
- Fos (Fos proto-oncogene, AP-1 transcription factor subunit)
- Gapdh (glyceraldehyde-3-phosphate dehydrogenase)
- Gfap (glial fibrillary acidic protein)
- Gria2 (glutamate ionotropic receptor AMPA type subunit 2)
- Hsp90aa1 (heat shock protein 90 alpha family class A member 1)
- Hsp90ab1 (heat shock protein 90 alpha family class B member 1)
- Ina (internexin neuronal intermediate filament protein, alpha)
- Itm2b (integral membrane protein 2B)
- Jun (Jun proto-oncogene, AP-1 transcription factor subunit)
- Klc1 (kinesin light chain 1)
- Uqcr10 (ubiquinol-cytochrome c reductase, complex III subunit X)
- mt-Nd1 (NADH dehydrogenase 1, mitochondrial)
- mt-Nd3 (NADH dehydrogenase 3, mitochondrial)
- Mt3 (metallothionein 3)
- Ncdn (neurochondrin)
- Nefm (neurofilament medium chain)
- Nnat (neuronatin)
- Nptx1 (neuronal pentraxin 1)
- Nrgn (neurogranin)
- Olfm1 (olfactomedin 1)
- Pcsk1n (proprotein convertase subtilisin/kexin type 1 inhibitor)
- Pja2 (praja ring finger ubiquitin ligase 2)
- Pkm (pyruvate kinase M1/2)
- Psap (prosaposin)
- Reep5 (receptor accessory protein 5)
- Rtn3 (reticulon 3)
- Scn1b (sodium voltage-gated channel beta subunit 1)
- Sdcbp (syndecan binding protein)
- Serinc1 (serine incorporator 1)
- Skp1 (S-phase kinase-associated protein 1)
- Slc12a5 (solute carrier family 12 member 5)
- Slc17a7 (solute carrier family 17 member 7)
- Slc3a1 (solute carrier family 3 member 1)
- Slc6a1 (solute carrier family 6 member 1)
- Stxbp1 (syntaxin binding protein 1)
- Sv2b (synaptic vesicle glycoprotein 2b)
- Thy1 (Thy-1 cell surface antigen)
- Tspan7 (tetraspanin 7)
- Tuba1b (tubulin, alpha 1B)
- Ywhae (tyrosine 3-monooxygenase/tryptophan 5-monooxygenase activation protein, epsilon)

Down-regulated or lower (46):
Actg1, Aldoa, App, Atp1a2, Atp1b1, Atp2b1, Bcas1, Camk2a, Cck, Cox7c, Cox8a, CRA, Gnas, Hba-a2, Hbb-b1, Itih3, Laptm4a, Ldhb, Eef1a1l1, Rpl37a-ps12, Mbp, Mobp, mt-Co1, mt-Cytb, mt-Nd2,
Nckap1, Pde10a, Plp1, Pmch, Prkcb, Prnp, Ptgds, Meg3, Rpl30, Rpl9, Rps11, Rps15a, Rps17, Rps27, Rps27a, Rps29, Rps8, Snhg11, Ubb, Ywhaz, Zwint
